Organism: Mus musculus
Source: Enrichr library RNA-Seq Disease Gene and Drug Signatures from GEO
Set type: genes differentially expressed between conditions of a GEO RNA-seq study
Resource: http://www.ncbi.nlm.nih.gov/geo/

Up-regulated or higher (498):
Rgs5, Trak1, Arhgdia, Selenop, Sorbs2, Sdhb, Zyx, Fuca2, Popdc2, Ckmt2, Slc25a5, Ugp2, Nid1, Qsox1, Ube2d3, Clic5, Csnk1a1, Sdha, Mprip, Adamts10, Mlf2, Mical2, Pcolce, Vdac1, Myl9,
Tle5, Phgdh, Nrap, mt-Atp6, Lmod2, Adamtsl2, Mpc1, Serf2, Fstl1, Ilk, Acta2, Col1a1, Rack1, Nopchap1, Rpl3, Tln1, Oaz1, P4hb, Got1, Stab1, Pttg1ip, Tm4sf1, Hsp90aa1, Rbpms, Sparcl1,
Mmp2, Hba-a1, Ctnna1, Golga4, Map1lc3a, Glg1, Eef1a2, Sparc, Csrp3, Tuba4a, Eif4a2, Eif5a, Sptbn1, Eif2s2, Zfp106, Qki, Clu, Idh2, Fbxo40, Crip2, Gapdh, Lrp1, Eif4h, Epas1, Rps24,
Rpl18, mt-Co2, Ak1, Pnpla2, Pmepa1, Hspb1, Dpysl3, Eif4g1, Mdh1, Perp, Vcp, Ybx3, Aco2, Ckm, Mgll, Pygb, Ogdh, Itm2b, Eif3c, Fkbp1a, Rps8, Casq2, Ftl1, Tpi1, Lbh,
Adgrf5, Hspa9, Got2, Hadhb, Rpl19, Cfh, S100a1, Prnp, Rps6-ps4, Ptprb, Ybx1, Mxd4, Myl3, Hspb7, Clic4, Vdac3, Ddb1, Tcap, Cltc, Mybpc3, Nedd4, Cfl2, Tpt1-ps3, Cst3, Rpl24,
Rpsa, Sqstm1, Naca, Ptpn11, Tns2, Tcp1, Picalm, Myl12a, Pabpc1, Eno3, Rps9, Srl, Chchd10, Dsp, Atp5f1b, Myo18b, Ogn, Atp5f1c, Ppp1ca, Actn4, Actn1, RP24-560O24, Gdi2, Rps14, Hba-a2,
Nfe2l1, Serinc3, Acadl, Uqcrc2, Ehbp1l1, Hdlbp, Col5a2, Tgm2, Mfap4, Gsn, Pfkp, Actb, Eln, Ndrg2, Rpl13a, Cnbp, Dync1h1, Rps4x, Cd81, Fhl2, Des, Ctsl, Ccnd2, Pln, Trp53inp2,
Dag1, Calu, Atp5pb, Bgn, Serbp1, Rps3a1, Hbb-bs, Ptp4a3, Mthfd2, Sh3glb1, Ywhae, Svil, Rnf10, Gars1, Cyc1, Mtch1, Htra3, Pam, Lrrc10, Hspa8, Lamb2, Ehd4, Nisch, Csde1, Gpx4,
Fhl1, Adamts2, Ndufs2, Ap2m1, Msn, Myom2, Tuba1b, Ndufv2, Gnas, Col1a2, Lars2, Atf4, Timp3, Myo1c, Kif1c, Pdha1, Pmp22, Cs, Rpl41, Capns1, Atp1a1, Rcan2, Heg1, Rpl17, Acsl1,
Idh3a, Tsc22d3, Ccng1, Itga7, Ldhb, Cox5a, Rpl9, Anxa2, Atp6v0c, Hsp90ab1, Rpl23, Gm15500, Nucleolin, Fbln2, Fermt2, Cyb5r3, Atp2a2, Mfap5, Rab7, Eng, Atp5mc3, Son, Loxl2, Pakap, Gm12671,
Uqcrc1, Serpinh1, Adamtsl5, Rplp0, Slc6a6, Cryab, Plxnb2, Depp1, Eif4a1, mt-Nd1, Pkd1, Myl2, Rps18, Lama2, Atp5po, Rpl11, Tpm1, Actg1, Gm29216, Canx, Lamp1, Coxfa4, Nppb, Oxct1, Col8a1,
Obscn, Map3k6, Adipor1, Gm15459, Tnnt2, Eif4g2, Rhob, Ppp1cb, Wdr1, Actn2, Fkbp8, Amotl1, Loxl1, Eif1, Rpl7, Tmed2, Slk, Cenpb, Fxr1, Eno1, Sdhd, Uqcrfs1, Asns, Map4, Lamc1,
H3f3a, Cdkn1a, Ndufv1, Ndufb9, Ghitm, Ldha, Aplp2, Fabp3, Hspb6, Ttn, Nexn, Idh3b, Myh6, Cilp, Rpl13, Dcn, Rps5, Tns1, Acadvl, Aldoa, Tubb5, Eif3e, Enah, Mfge8, Col3a1,
Arf1, Gas6, Tbx20, Col4a2, mt-Cytb, Col6a1, Glul, Col5a1, Eprs1, Emp1, Xirp2, Gm10359, Jph2, Capzb, Ppp2ca, Pdhb, Rtn4, Atp5f1d, Lox, Tuba1a, Plec, Hspb8, Myom1, Morf4l1, Adam9,
Tpt1, Peg3, Rps3, Mtrnr2l7, Flnc, Apoe, Tcf25, Itgb1, Mgp, Nppa, Eif3h, Ubb-ps, Rhoa, Cpe, Ctsa, Myh9, Ssr3, Bsg, Rpl32, Aqp1, Tnnc1, Fn1, Ltbp4, Ptp4a2, Comt,
Rps17, Tsc22d1, Pcbp2, Eef1a1, Sgk1, Cd36, Rpl10-ps3, Col4a1, Acta1, Rpl7a, Hnrnpk, Itgb5, Pygm, Mdh2, Idh3g, Hspg2, Sptan1, Fbn1, Ctsb, Mb, Slc25a4, Aspn, Kif5b, Calm1, Immt,
Cox4i1, Slc38a2, Tnni3, Smpx, Eef1g, Myoz2, Ubc, Ech1, Pde4dip, Akt1, Slmap, Lpl, Hsp90b1, Ctsd, Rpl4, Ablim1, Cox6a2, Slc25a3, Snrk, Sf3b1, Igfbp7, Gpx3, Slc43a3, Zbtb20, Lyz2,
Tubb4b, Ace, Prkar1a, Eif3a, Psap, Adprhl1, Axl, Pgam2, Gpi1, Gnai2, Atp5mc1, Ankrd1, Ccn2, Casq1, Xirp1, Pecam1, Rbm3, Ahnak, Eef2, Uck2, Serinc1, Cox6b1, Pebp1, Fth1, Gm10275,
Pgk1, Vdac2, Dmpk, Pkm, Actc1, Ddx3x, Vwf, Synpo2l, Ctdsp2, Rps2, Mfn2, Flna, H3f3b, Ctnnb1, Fabp4, Gpc1, App, Ppia, Vim, Rplp1, Rpl18a, Ldb3, Lmna, Rpl6, Igfbp4,
Pdlim5, Atp5pf, Dstn, Akr1a1, Bnip3, Cavin1, Atp1b1, Rpl8, Txnip, Ltbp2, Plin4, Gyg1, Atp5f1a, Thbs4, Postn, Ubb, Nme2, Mapkapk2, Efhd2, Dst, Nars1, Art3, Col6a2

Down-regulated or lower (499):
Akr1c14, Rsad2, Kitl, Gm3298, Klhl23, Sec31b, Niban3, Rps11-ps1, Lrrc3b, GM21897, Gm3383, Gm3558, Rpl34-ps1, Gm13237, Rpl35a-ps2, Rpl35a-ps3, Rpl35a-ps6, Rpl35a-ps4, AC132444, Capn3, Dnajc28, Ppp1r9a, Hmgb1-rs16, Egf, Mndal, Gm10340, Sez6l2, Rnft2,
Zfand4, Gpr22, Ankle1, Aplnr, Col6a6, Gm10409, Gm10277, Bank1, Dusp18, Adgrl3, Slco5a1, Scgb1c1, BC051142, Ttll1, mt-Nd2, Dbh, mt-Co3, Ip6k3, Gm29013, Serpina10, RP23-385F3, Gm3020, Kcnn2, Gm10406, Dsc2,
Xkrx, Rp1, Ank2, Strip2, Ifi203-ps, Gm7584, Xpo6, Crmp1, Gm28661, Ly75, RP24-502D8, Gm3752, Cd79a, Tnnt1, Ccnt2, Mdm4, Mycn, mt-Nd4, Ppargc1b, Gcgr, Gm15197, Atp8b5, Ppef1, Scn10a, Slc2a12,
Rpl3l, Ccdc69, Fgf9, Gm44922, Lrrc55, Gm11408, Gm3252, Lrrtm2, Tll2, Scn4a, Rxrg, Gm15807, Pitpnm3, Xndc1, Lrrn1, Prdm1, Zfp692, Gm3005, Scin, Rxfp1, Rmnd1, Pcdhga4, Aldh9a1, Tnf, Crhr2,
Mgl2, Plxnb1, Alpk1, Sybu, Malt1, Sned1, Gvin2, Kcnd2, Ankrd6, mt-Nd4l, Ppip5k2, Has3, Ggnbp1, Gm13340, Zfp612, Mpped2, Spmip7, Cdh23, Wnk2, Duoxa1, Gm43213, Bcl6b, Lin28b, Cd3d, Adamts19,
Gm28437, Cmss1, Ndufa12-ps, Art1, Rabgap1l, Optc, Zfp14, Lgals4, Caps2, Rbfox1, Rnf222, Myo5c, Gm15071, Asb14, Vtn, Per3, Gm17981, Adamtsl3, Tmem82, Gm15720, Dcaf12l1, Lsmem1, Pcdhgb4, Fn3k, Fam222a,
Slc38a3, Plxdc1, Zfp827, Ces1e, Wif1, Gm6542, Fndc9, Hnmt, Prlr, H4c16, Nos2, Syt7, Nr5a2, Papln, Cfap61, Fign, Hook1, H2-Ob, Nrep, Ephb1, Dach1, Gm5105, Mboat1, Gm15953, Rgs2,
Gm26992, Kbtbd13, Nav2, Rhox8, Cgas, Nfe2, Pla2g5, Aldh5a1, Lenep, Tmprss13, Myzap, Gm14890, Phf24, Gm14914, Calb1, Gm14849, Plekhh1, Gm13339, Zfp987, Slc10a4-ps, Cr2, Entpd5, Slc2a4rg-ps, Syt3, Epb41l4b,
Nes, AW822252, Wdr97, GM15662, Ablim2, Hecw1, Elavl2, 1700128F08Rik, C4bp, Mindy4b-ps, Akr1c19, Gm3411, Gm13341, mt-Nd5, Scarf1, Slc47a1, Adamts7, Icos, Plxnd1, Gm43355, Tet1, Ppp1r1b, Samd13, Tppp, Pcdh17,
Sptbn4, L1td1, Grm1, Gm15971, Gm7468, Phkg1, Zgrf1, Sycp2, Phex, Rbpj-ps3, Pdzrn4, Lrat, Aqp9, Asb15, Myh7b, Ybx2, Erbb4, Tia1, Cd72, Ctla4, Bard1, Sox6, Gm11407, Gm17229, Bcl11b,
Zfp950, Angptl1, Cox7a1, GM10172, Gm21778, Spon2, AC109138, Etfb, Gm14861, Rasgrp3, Zfhx2, Spag1, GM17428, Gm3239, Aqp7, Gm6445, Mterf4, Pde1c, Cmya5, Pcdhga9, Gm2897, Mcmdc2, Klra9, Apln, Gm28438,
Rps6kl1, AC182748, Kcnd3, Gm3173, Tesmin, Lypd2, Kcnj2, Kif28, Gm5796, Rtl3, Gm10273, Clcn1, Gm44578, Gcm1, Kcne1, Gm14267, Prnd, Gm10118, Cdca7, Gm3164, Flvcr2, Bmp2, Adam4, Bpifc, Adra1a,
Gm4076, Nav3, Gm43302, Epha4, Zfp781b, Uhrf1, Mrgprh, Apol10b, Efemp1, Tmc3, Tmod4, Fsd1l, Grin2a, AC149090, Slc46a2, mt-Nd6, Acot4, Tesc, Reep1, Smco1, Gm3084, Arsi, Gm6745, Kit, Intu,
Pitpnc1, Rap1gap, Pcdhgb7, Gm43941, Tcea3, BC005561, Apol7b, Lsm7, Mmachc, Hcn1, Gm7701, 2010001K21Rik, Dis3l, Grhl2, Hopx, Gja3, Cryba4, Nrp2, 9930111J21Rik2, Tsga13, Slc36a2, Gm14308, Fbp2, Bmp10, Slc28a2b,
mt-Co1, Gm42525, Celsr3, Rbl1, Lrrc4b, Gm6276, Duox1, Cd19, Emilin2, Gm16072, Slc9a2, Exo1, Gm18448, Gm13689, Ccdc88c, Cxcl9, Ccnd1, Nup210, Efr3b, Abca4, Mogat2, Cd101, Ret, Gvin-ps2, Ucp3,
Gm3755, Ky, Cubn, 6820408C15Rik, 4930512M02Rik, Kctd14, Slc16a12, Gm3095, Gm6092, Fitm1, Adam1a, Pnmt, Foxo6, Gm2531, Zfp985, Sox7, Gm12185, Cpa1, Vxn, Phyhip, Slc16a8, Camk2a, Osbp2, Cpeb3, Guca1b,
4930444P10Rik, Lrrtm3, Rarb, Prtg, Gm10243, Hmcn2, Dpf3, Esyt3, Ccdc7a, Gm6254, Igdcc4, Gm26956, Gm11839, Tafa3, Aqp4, Syde2, Arhgap18, Igfbpl1, Gabra2, Cntnap1, Rtn4r, Gm4787, Kcnip2, Pcdhga6, Tbc1d4,
Carns1, Gm3194, Krt222, Cpn2, Gm8355, Gm5900, Itgb1bp2, Qtrt2, Gpr171, Prr29, Mme, Gm17132, Tenm4, Myo19, Gm13311, Ifi203, Plag1, Cnga1, Lingo3, Lamtor3l, Tmem25, Lrrc15, Acot3, Rgs16, Gbp2b,
Mtss1, Tspan13, Gm2974, RP23-220F20, Smtn, Whrn, Hells, Gm15666, P2rx6, Gm12096, Kcnj3, Nckap5, Nr3c2, GM13225, Itgb6, Cux2, Ca8, Akap5, Tmem181b-ps, Siglecg, Fgf16, Gm3002, Ces1d, Metap1d, Gm3373,
Mif-ps9, Gm15009, Ccdc141, Ubxn10, Wdhd1, Hrc, Efnb3, Carinh, Echdc2, Gm3739, Iigp1, GM20721, Igkc, Tcf15, Pcp4l1, Gm5784, Tnni2, Rpl31-ps23, Rnf207, Rmi2, Speg

Set: HnRNP U Heart ventricle knockout GSE68178
Study: GSE68178
